Gene list: Cic Atxn1L Normal Astrocytes GSE140471 2
Species: Homo sapiens
Database: Enrichr library RNAseq Automatic GEO Signatures Human
Study: GSE140471
Set type: genes differentially expressed between conditions of a GEO RNA-seq study

Up-regulated or higher (250):
MAMDC4, ODF2L, ABHD3, FST, ETV1, PRPF38B, DZIP1L, PERP, EXOSC9, OSGIN2, MIR1915HG, CDK14, ANKRD29, SLC6A15, PRSS35, HKDC1, EMP1, MTRF1, PIBF1, PDCL, RP11-124L9.2, ASPH, ABCA5, HMGN5, LAMA3,
BNIP3P4, MBD4, IL7, CLEC2D, MCOLN3, C12orf60, EFEMP1, HEG1, CBLB, ZNF789, LRRC1, IL31RA, PRUNE2, RP11-231C14.4, ZNF43, P2RY1, LXN, PLAU, FAM3C2P, MRRF, ID3, PBLD, DOCK3, GOLGA2, PCOLCE2,
PTCH1, ANOS1, CDK7, IGF2BP2, ZNF93, ETAA1, AC024560.3, CCDC190, ZNG1E, ETV4, IFI44L, CACNA2D1, ATP2C1, ARHGDIB, LARP7, SEC31B, ADAM12, ZNF326, JAK2, SKIL, MYH15, FNBP4, LTB4R, HERC2P3, TMTC1,
FLRT2, BBIP1, PPP2R2B, ZNF248, PNN, TRIM38, STRBP, AKR1B10, HSPE1, GBP2, ZBED11, HERC2P9, NFKBIZ, B3GNT5, ZNF331, PABPC1L, SET, PDLIM3, CEP95, ZNF493, H2AC6, SLC7A11, ANKRD1, SHOC1, EPB41L4A,
CNTNAP3B, ANGPT1, UPF3B, PAPPA, ATG3, ID1, LY6G5B, MAN1A1, MNS1, MTUS1, CAPRIN2, RABGGTB, NR0B1, CLCN4, ABLIM3, TFPI, WDR90, CFAP44, AGAP6, PILRB, AFG3L1P, IGFN1, TNFRSF21, TXNRD1, CEP70,
PRKAG2, SCN2A, NABP1, LRRCC1, CHST2, CATSPER2, IFT80, GOLGA8B, CCNL2, AASS, SLC25A43, RARB, ITGA2, GOLGA8A, AL589743.1, AHSA2P, FAM156A, CNTNAP3, RIOX2, FGFR1OP2, F2RL1, POPDC3, CCNL1, ATP13A3, AMY2B,
ANTXR2, ANKRD36, CSGALNACT1, MPHOSPH10, TBC1D3L, FAM161A, MSH5, PRSS12, PPP1R3B, SLC9A9, FAM13C, PYROXD1, SVIP, POGLUT1, FUT8, HGF, ZNF100, COL7A1, SLC25A27, GPRC5B, SLC1A3, NEXN, LURAP1L, TCEAL9, SDHAP1,
PAPLN, SAMSN1, ANKRD36BP2, RHOBTB3, KIAA0408, HMGN3, LSM8, TMOD1, NMT2, SLC2A3, PKIB, TMEM156, GGT5, FAM3C, ITGBL1, ETV5, AC026348.1, ADAM23, RP11-159D12.5, LRRC37A2, MT-ND1, SLC35A5, SMAD6, MMP16, RAB27B,
ABCC5, PNISR, RGPD6, ADAMTS16, GATA6, ZNF608, ZNF33A, XRCC2, CEP152, ZDHHC21, RSRP1, GFPT2, MATCAP1, PRKAR2B, FREM2, TTLL3, CCN3, AKAP9, RYR3, RCN1, MGST1, CENPU, SLC7A14, ATOSA, NSRP1,
RBM47, LIPH, CISD1, TRIM52, FAS, CPAP, PANX2, FAM167A, BTBD19, HERC2P2, POSTN, MCTP1, LENG8, CCDC14, LRP8, NIPAL1, GCNT1, AF011889.5, LAMA4, TNIK, FBLN2, ANXA10, CCDC18, OSBPL9, GABRE

Down-regulated or lower (250):
TNC, FBLN1, MYO1C, COL8A1, TENM2, MGLL, ACTB, FSTL1, ATP13A2, TTYH3, CTNNBIP1, NPTX1, KRT81, KCNH1, IL6, LITAF, RAP1GAP2, ABCA3, PLPPR2, PTPRS, LGMN, DENND2B, CRHBP, KRT17, UNC5B,
GLUL, EFS, TRIB2, TNS1, RPS6KA2, GNA12, PAX3, HTRA3, QSOX1, KLF13, CSPG4, MGMT, POLR2A, EMILIN1, HEYL, KHDRBS3, TMEM25, MARCHF4, CADM4, NKX2-5, FIBIN, ASS1, DYSF, RNPEP, RFLNB,
COL5A1, ADAMTS10, BMF, GAS6, TP53I11, ADAR, FADS2, TMEM205, POGK, DEGS1, FOXE1, TUBA1B, SCRN1, SLC6A6, NOTCH2, EEF1A2, RFTN1, FOSL2, RAMP1, TXNIP, NDRG1, LAMB3, ACTG2, IGFBP3, RAB15,
TNFAIP2, OPN3, KIRREL1, FKBP9, PTGFRN, FMNL3, TERT, GIPC3, NOTCH1, DAG1, IGFBP7, THY1, ITPKB, CAVIN1, EPAS1, PPM1H, CHST15, ESYT1, PEG10, IGFBP4, NPTX2, GRIK5, IL11, S100A11, AMPH,
PXDN, RAB11FIP5, TFAP2C, NHSL3, DHCR24, BGN, APCDD1L, TMEM178B, MFAP2, DUSP4, FLNA, TRIM62, SYNGR3, ICAM1, COL4A1, AGRN, SERINC2, GATAD2B, HSPG2, NEURL1B, AEBP1, SIPA1L2, IL32, PCSK9, COL5A3,
SVEP1, PRXL2A, KLHL29, H1-0, WNT5B, PIK3CD, EHD1, DUSP23, COL4A2, CCND1, COL1A2, SYT11, PRSS23, BCL2L1, CCDC92, COL16A1, ENDOD1, TMEM54, TRAM2, SELENON, NXN, TNS3, ADAM19, CYTH3, ADARB1,
PCDH7, TMEM132D, SIX1, ADA, LRIG1, EGR1, PEA15, LAMA5, GCAT, PGM1, SLC16A2, FMN2, CHRDL1, CCBE1, LAYN, PLXNA2, SECTM1, ITGA7, DSP, CCDC86, PCDHGC3, MEGF6, FHL2, SH3PXD2B, IPO9,
JPH2, VOPP1, FASN, TGM2, NAV1, DNAJC6, BACE1, ZFP36L1, INTS1, CD24, CELSR2, NUAK2, MYH9, GFRA1, PPME1, FSCN1, SEMA5A, RRAD, NUP210, THBS1, S1PR3, LTBP2, RTN3, DPYSL4, CITED2,
LPAR1, PEX19, PNMA2, SEC14L1, SH3RF3, CACNA1C, TNFRSF10D, EN1, COPA, H6PD, LMOD1, NES, CXCL12, SOX4, COL1A1, BACE2, WFS1, FRMD4A, NID1, MAPKAPK2, LRP1, IRS1, FADS1, ZNF185, EMP2,
SLAIN1, PDGFRB, KDM5B, CPZ, PLTP, PDE1C, ATP2B4, MRAS, UCP2, TSPAN9, DAPK1, PPL, BCL9L, TLN1, PRPF8, DENND2A, C1QL1, MYH10, TPST2, NUDCD3, SHC1, MN1, LFNG, C1orf198, RGMB
